Organism: Homo sapiens
Source: Enrichr library LINCS L1000 Chem Pert
Set type: genes differentially expressed after treatment with a drug or compound
Resource: https://clue.io/

Up-regulated or higher (76):
- AHCYL2 (adenosylhomocysteinase like 2)
- ANGEL2 (angel homolog 2)
- APMAP (adipocyte plasma membrane associated protein)
- APOE (apolipoprotein E)
- APOF (apolipoprotein F)
- AURKA (aurora kinase A)
- BEST2 (bestrophin 2)
- C1orf116 (chromosome 1 open reading frame 116)
- C1QA (complement C1q A chain)
- C1QB (complement C1q B chain)
- CA5BP1 (carbonic anhydrase 5B pseudogene 1)
- CALCRL (calcitonin receptor like receptor)
- CCKBR (cholecystokinin B receptor)
- CCND2 (cyclin D2)
- CCR1 (C-C motif chemokine receptor 1)
- CDC14B (cell division cycle 14B)
- CHD5 (chromodomain helicase DNA binding protein 5)
- CHMP6 (charged multivesicular body protein 6)
- CMPK1 (cytidine/uridine monophosphate kinase 1)
- CPNE3 (copine 3)
- CRIM1 (cysteine rich transmembrane BMP regulator 1)
- DLGAP4 (DLG associated protein 4)
- DYRK2 (dual specificity tyrosine phosphorylation regulated kinase 2)
- EI24 (EI24 autophagy associated transmembrane protein)
- EIF2D (eukaryotic translation initiation factor 2D)
- EIF4EBP2 (eukaryotic translation initiation factor 4E binding protein 2)
- ENDOU (endonuclease, poly(U) specific)
- ENPP1 (ectonucleotide pyrophosphatase/phosphodiesterase 1)
- EPS8L1 (EPS8 signaling adaptor L1)
- FBXL12 (F-box and leucine rich repeat protein 12)
- GHR (growth hormone receptor)
- GOLGA1 (golgin A1)
- GRTP1 (growth hormone regulated TBC protein 1)
- GYPA (glycophorin A (MNS blood group))
- HAB1
- HAX1 (HCLS1 associated protein X-1)
- HLA-DMA (major histocompatibility complex, class II, DM alpha)
- HLA-DRA (major histocompatibility complex, class II, DR alpha)
- HNRNPA3 (heterogeneous nuclear ribonucleoprotein A3)
- IDH2 (isocitrate dehydrogenase (NADP(+)) 2)
- IGFBP1 (insulin like growth factor binding protein 1)
- IGFBP2 (insulin like growth factor binding protein 2)
- INKA2 (inka box actin regulator 2)
- JUN (Jun proto-oncogene, AP-1 transcription factor subunit)
- LINC01565 (long independently transcribed non-coding RNA 1565)
- MSX1 (msh homeobox 1)
- MTMR7 (myotubularin related protein 7)
- NFIB (nuclear factor I B)
- NOX4 (NADPH oxidase 4)
- NPHP4 (nephrocystin 4)
- NPM1 (nucleophosmin 1)
- NPY (neuropeptide Y)
- ODR4 (odr-4 GPCR localization factor homolog)
- OGFRL1 (opioid growth factor receptor like 1)
- P4HA2 (prolyl 4-hydroxylase subunit alpha 2)
- PAGR1 (PAXIP1 associated glutamate rich protein 1)
- PDIA6 (protein disulfide isomerase family A member 6)
- PLEKHJ1 (pleckstrin homology domain containing J1)
- PRKCQ (protein kinase C theta)
- RAD50 (RAD50 double strand break repair protein)
- RASA1 (RAS p21 protein activator 1)
- SKP1 (S-phase kinase associated protein 1)
- SMYD3 (SET and MYND domain containing 3)
- SPAG7 (sperm associated antigen 7)
- STUM (stum, mechanosensory transduction mediator homolog)
- SZRD1 (SUZ RNA binding domain containing 1)
- TAF1A (TATA-box binding protein associated factor, RNA polymerase I subunit A)
- TMEM230 (transmembrane protein 230)
- TRAPPC11 (trafficking protein particle complex subunit 11)
- WWC2 (WW and C2 domain containing 2)
- ZNF91 (zinc finger protein 91)
- ZSWIM1 (zinc finger SWIM-type containing 1)
- ZWILCH (zwilch kinetochore protein)
- ZWINT (ZW10 interacting kinetochore protein)
- ZXDB (zinc finger X-linked duplicated B)
- ZXDC (ZXD family zinc finger C)

Down-regulated or lower (73):
DCUN1D4 ATP5MG UBE3C COPB2 DDR1 GPR161 PAFAH1B1 FBXO11 CLIC3 SMNDC1 CLEC7A CRYZ KCNJ14 MTERF3 CISD1 ATF7IP KCNJ13 APOBEC3G MVB12B AURKA ACSL5 KCNK15 KARS1 LYRM1 TIMM9
CACYBP PROS1 ZNF451 ALX3 CTF1 ADD3 TRAPPC6A ARHGAP33 PCM1 RBM6 TUBB6 DPP6 ASMT CD84 GPAA1 HBB DIMT1 YRDC CASP3 CREB1 G6PC2 ASB8 CALU PDE4DIP ULK2
DMAC2L CTSE DDX18 CLSPN AAGAB CHRNG CASP1 ACSBG1 VIPAS39 ASGR1 ACOT7 ABCE1 PTBP2 AKR7A3 ACTR5 STXBP1 GATA3 HLA-DRA ASF1B OXCT1 NUP210 SGF29 CCNT2

Gene list: CPC008 VCAP 6H-ncgc00165188-01-10.0
